2,3,7,8-tetrachlorodibenzo-p-dioxin 10852289 human GSE24193 sample 3189
Homo sapiens, Enrichr library Drug Perturbations from GEO

Study: GSE24193
Set type: genes differentially expressed after treatment with a drug or compound
Resource: http://www.ncbi.nlm.nih.gov/geo/

Up-regulated or higher (309):
PNRC1, PCBP2, APEX1, RNF38, TIPARP, EEF2, GNAS, RPL27A, BLOC1S5, EIF4A2, MIR1244-3, EIF3L, RPL22, H2BC21, NDUFS5, PMS2P6, RPS7, NDUFA3, XPO1, RHOG, ITGA5, U2AF1, HIGD2A, CUEDC2, GABARAP,
HNRNPA1, ARCN1, DPY30, HSPA1A, HNRNPA1L2, RACK1, MFSD1, MAFF, PI3, RPL3, IARS1, EMP3, PPP2CA, CAP1, S100A10, PTDSS1, HSP90AA1, RPL5, H2AC25, RPL10, RPL38, SUMO2, TMEM258, RPL30, ZNF207,
HLA-DPB1, YWHAZ, ZC3H15, CAPNS1, MAPK6, RBM4, H3-3B, MT2A, HLA-E, UNC119B, RPL8, HNRNPC, PRCP, MTHFD2, SSR4, CXCL3, RGS1, MACROH2A1, IFI30, HNRNPA2B1, S100A4, NFKB1, VIM, SERPINB2, ODC1,
UBE2L6, TNPO1, H2BC7, RPS5, HSPA1B, NUP43, HNRNPA3, ATP5MC2, PARK7, RPSA, LAMP1, RPS25, GPX1, RPS21, SERPINE2, RPL7A, MAT2B, MRPL49, RPL36, RPS13, HAUS2, S100A6, CORO1C, DNAJB1, TUBA1C,
RPS3, YWHAE, CYFIP1, FDFT1, NPC2, FXYD5, RPN1, RPS8, ZMIZ1, TUBB, NMI, H2AC8, ATP5MJ, UBA52, CD63, RPL6, CERS2, RPL10A, RPS11, CRHBP, IMPDH2, BBX, H2BC12L, TGFB1, HNRNPDL,
RPS23, H2BC5, CYP1B1, NCF2, SCRN1, NFKBIA, YARS1, TMSB10, LRRC59, ARL8B, ATP5F1B, RALA, LMO2, AQP9, ATP6V1A, SESN1, NOP10, HNRNPH1, YY1, SLC25A5, RPS27, MORF4L2, PPP1R15A, SREK1, RPL14,
H2BC8, SARAF, RPL41, COX7A2L, RPL29, RPS20, SDCBP, SLC38A1, RTRAF, HLA-C, SELL, NRIP1, MARCKSL1, NDUFA10, RPL18AP3, NFE2L2, HLA-A, PPIB, TMEM59, POLR2B, SNHG32, TAF1D, EIF4B, CFL1, UBE2D3,
CSDE1, ARPC3, HYOU1, HMGB1, FHL1, XIST, GSK3B, GPX4, EIF3G, GDI2, PHB2, HSPB1, RHOA, SPTBN1, RAP1B, NONO, TNFAIP6, NUCB2, RPS15, TUBA1A, GAB2, UBB, STK24, HMGN2, EIF3CL,
RPS29, UXT, SLC20A1, GMFG, CHST11, PFN1, RYBP, CUTA, JUNB, H2AC19, S100A9, PFDN2, ATP6V1G1, ICAM3, NDUFB4, CYP1A1, H1-0, CIRBP, SYPL1, SH3BGRL3, SUZ12P1, CTNNB1, MYB, CD99, LOC728825,
ST13, HMGN1, UBE2E1, NEK7, UQCRFS1, VAPA, PF4, DENND5A, PNRC2, CAMLG, CD37, MPO, RPL28, ATP6AP1, CARS1, SYF2, H2BC12, H1-10, RBMX, RNPS1, RPL4, NDUFA1, CLIC1, FTH1P5, SLC25A3,
GARS1, RPL34, ARHGDIB, H1-2, RPL13AP6, RPL11, FAU, RPS4X, RPL31, SOX4, RPS14P3, WDR82, SPINK2, EIF4A1, PHF21A, MYL12B, OLA1, H2AC6, PABPC1, EEF1G, ATP5F1A, CCNL1, MSMO1, HBB, RPL37A,
HOXA9, ACADM, TRIM58, IST1, RPS26, CD81, EVI2B, SKP1, HSP90AB1, MSN, CD9, NIBAN1, MORF4L1, RPL9, ANP32B, RPS28, COX6B1, S100A11, TMEM123, EIF1, NSMAF, POLR1D, FBXO7, YBX1, H3P6,
RAC2, RPS18, CHCHD2, EIF3K, NCOA4, RAN, UBA1, COPS3, PSMB7

Down-regulated or lower (291):
ACTB ACTG1 ADM AGPAT5 AK1 ALDOA ALDOC ANGPTL4 ANKZF1 AP1G2 AP3S1 ARFGAP3 ARL6IP1 ATP1B3 ATP5F1C ATP5F1E ATP5MG ATP5PD ATP5PF B2M BCAS2 BCKDHA BEND5 BEX3 BNIP3
BNIP3L BTBD1 BTF3 CAPZA2 CCL3 CCNG2 CCNI CCT4 CD300A CD53 CD74 CDKN1B CERS6 CHSY1 CLEC2B CMTM6 CNBP COPE COX4I1 COX6C COX7A2 COX7B CRELD2 CRLF3 CXCL13
CXCL2 CXCL5 CXCL8 CXCR4 CYB5R3 CYBA CYC1 DAPP1 DARS1 DDHD2 DDX3Y DDX41 DDX42 DPM1 EBI3 EEF1A1 EEF1B2 EGFL7 EIF3E ENO1 ENO2 ENY2 FAM13A FAM13B FAM162A
FAM216A FBL FTH1 FTL GAPDH GBE1 GNA15 GOLGA8A GOLGA8B GOLGA8H GPI GSTO1 GTF2B GTF2H3 GYPC HADHB HBD HERC1 HILPDA HINT1 HK2 HLA-B HLA-DPA1 HLA-DQA1 HLA-DRA
HLA-DRB1 HLA-DRB3 HLA-DRB5 HLA-F HMGCL HNRNPA1P10 HPCAL1 HPRT1 HSPA13 HSPA5 HUWE1 IER3 IFITM2 IL2RG IMPA1 INSIG2 ITGB2 ITGB3BP JTB KDM3A KDM5B KLF10 LAIR1 LDHA LGALS1
LOC440434 LONP1 LPXN LRRFIP1 MAPK1IP1L MATR3 METTL9 MIF MKNK2 MMP1 MMP9 MXI1 MYCBP2 MYL6 NAA50 NACA NAP1L1 NAT10 NBPF10 NBPF14 NBPF15 NDRG1 NDUFB1 NDUFV2 NFE2
NGLY1 NME1-NME2 NOP53 NOTCH2NLA NPIPB5 NREP P4HA1 P4HA2 PABPC3 PAICS PAPSS1 PCBP1 PDCD10 PDE4C PFDN5 PFKP PGAM1 PGK1 PHACTR1 PHF10 PHF11 PI4KAP2 PJA2 PKM PLAGL1
PLCXD1 PLEKHB2 PLIN3 PLOD2 PNISR POLR2G POMP PPA1 PPIA PRKRIP1 PSAP PSMA3 PSMA4 PSMA6 PSMG2 PTGS2 PTMA PTP4A2 RAB13 RLIM RNASET2 RPL12 RPL13 RPL13A RPL19
RPL21 RPL23 RPL23A RPL24 RPL26 RPL27 RPL32 RPL35A RPL36A RPL37 RPL39 RPL7 RPLP0 RPLP1 RPLP2 RPS12 RPS14 RPS15A RPS19 RPS2 RPS24 RPS27A RPS27L RPS3A RPS6
RPS9 RSL24D1 SAMSN1 SASH3 SEC61G SELENOF SERTAD2 SH3BGRL SLAMF7 SLC25A36 SLC2A14 SLC2A3 SLC38A2 SNAPC1 SNRPG SNX5 SOD2 SPP1 SRGN SRP14 SRRM2 SRSF11 SSBP1 STAT3 TAF9B
TALDO1 TARS1 TBC1D3H TCIRG1 TENT5A TFRC THOC7 TIMP1 TMBIM4 TMSB4X TNFAIP2 TNFAIP3 TNFAIP8 TOMM7 TPSAB1 TPSB2 TPT1 TRIM22 TRIOBP TXNIP TXNL1 UBA2 UBC UBE2V2 UQCRB
VAMP8 VDAC3 VKORC1 VPS26A WARS1 WSB1 XBP1 YY1AP1 ZFAND1 ZNF12 ZNF124 ZNF148 ZNF160 ZNF395 ZNF638 ZNF721
